# CPC006 A673 6H-teniposide-1.25

Organism: Homo sapiens
Source: Enrichr library LINCS L1000 Chem Pert
Set type: genes differentially expressed after treatment with a drug or compound
Resource: https://clue.io/

Up-regulated or higher (67):
CHRNG, CD84, CAPN10, SQOR, PLXNA1, ANKRA2, TBC1D13, OPLAH, GYPA, SH3BP5, CCR9, TMEM267, ATXN10, REEP5, ZNF83, FOLH1, SMC1A, LHCGR, HSPA13, ARL6IP1, UBQLN2, ZNF821, ASRGL1, HNF4G, DDX31,
GABBR2, NIPSNAP1, HOMER2, ATP2B2, C7, CERS4, DAPK3, LINC00472, AGAP2, ANO2, ACSBG1, BMP7, BHMT2, DDX60, RARB, JPT2, CRB1, CHD8, CCNB1, SPR, ADH5, ATXN7L1, DGCR11, DERA, ATP2B3,
CCDC106, CLDN7, SYK, AKR1C3, NMT1, BCLAF1, ANO1, CARMIL1, KCNK7, LOC100508797, UTP14A, ADSL, DLEC1, BTN2A2, ARID5B, GYS1, AGO2

Down-regulated or lower (56):
ABCC6, ABHD2, ADK, AGRN, AKAP13, ALMS1, APIP, ARHGDIB, ASB1, ATP2B1, ATP5MJ, BBIP1, BTN3A1, CCNC, CD55, CD84, CENPN, COL5A1, CRYGC, CTTN, DAXX, DICER1, EGFR, EPCAM, FBRS,
FUBP1, GPATCH3, GRK3, HCG4, HGF, HNRNPL, HSPH1, HTR3A, IGHM, IL13RA1, LYST, MELK, MYL9, NPAS1, OXA1L, OXCT1, PPID, PRUNE1, RPN1, TALDO1, TANC2, TBC1D1, TRAPPC3, XK, ZNF783,
ZNF79, ZNHIT2, ZNHIT6, ZSCAN12, ZSCAN16, ZYX
